Shortening Half-Life Ability Toxicity GSE122072 3
Mus musculus, Enrichr library RNAseq Automatic GEO Signatures Mouse

Study: GSE122072
Set type: genes differentially expressed between conditions of a GEO RNA-seq study

Up-regulated or higher (250):
Pdk2 Fam216a Psmb6 Ywhaq Prps1 Smim20 Ly6c1 Dazap2 Oat Sox9 Napa Dock10 Wdr45b Bckdk Abi2 Gm20458 Rgmb Psmd5 Actg1 Cyb561 Tmbim4 Dad1 4833439L19Rik Eif1 Arrdc3
Dcaf11 Rbx1 Spsb3 Hnrnpk Cct7 Dctn3 Mrpl23-ps1 Itm2b Sdcbp Pepd Slc44a1 Gm14494 Tusc2 Pomgnt1 Timm29 Usp22 Rasd2 Rnf141 Apoe Exosc4 Tspan5 Gm6565 Cog7 Adra2c Parl
Psmc4 Fbxo21 Pin1 Prdx1 Tpk1 Otulinl Cops6 Mpnd Abhd17a Sdha Chchd4 Rpl17-ps8 Fbxo34 Ptp4a1 Ppp1r16a Sec22b Pgap4 Ak6 Ubb Nudt19 Gm8186 Ndufa1 Guk1 Carhsp1 Gps1
Psma5 Pign Rfk Psma2 Sys1 Ndufab1 Pcdh9 Kbtbd4 Tmx2 Gde1 Tmeff2 Trim35 Mmachc Emc1 Unc50 Chchd6 Kcna3 Zfp706 Zfp697 Ssna1 Rnf139 Tmed2 Ptdss1 Ndufb9 Slc25a39
Fnta Gskip Smu1 Cdc42se2 Map1s Rab11a Spin1 Idh3g Kcna1 Lamp1 Aktip Pycr2 Dynlt1-ps1 Aig1 Mat2a Prxl2b Slc71a2 Tvp23b H2ac18 Cavin3 Hacl2 Insig2 Bub3 Atg101 Psmb2
Drg1 Ndufs7 S100a16 Tm2d2 Pim3 Sdhd Ddost Dgkg Prdx6 Csde1 Psmc5 Amfr Scamp4 Slc25a33 Tpgs1 Cyc1 1700128F08Rik Abhd17c Cmtm6 Arf4 Polr2m Tango2 Foxn3 Mcfd2 Cd81
Mrpl27 Chmp7 Tspan3 Ubc Dnpep Pgam5 Kbtbd2 Clic4 Gm4149 Crot Ubl4a Mrpl28 Bap1 Xkr6 H2az2 Psma7 Rnf187 Serinc3 Oaz1 Chchd2 Neurl1a Slc25a5 Znhit3 Gm10039 Psmb5
Ptpra Zfp637 Gm10233 Nubp2 Hsdl1 Dpy19l1 Rab31 Bod1 Rcn2 Spata2l Slc35a4 Gm21769 Fbxw11 Slc35b2 Api5 Glrx5 Hmgcl Serp1 Ftl1 Lars2 Rnf14 Ctbp1 Yif1b Gsr Ctso
Get1 Rbm18 Get4 Churc1 Fam3c Polr3h Nap1l4 Litaf Klhl12 Cope Tmem9b Maf1 Rabif Sar1a Zcchc18 Clptm1 Gm10177 Lrrc59 Tspan15 Sdhb Tprg1l Mmd2 Gm10076 Capza2 A930011G23Rik
Rnf4 Naxe Dolk Plekhb2 Lrpap1 Ythdf2 Pnrc1 Puf60 Alyref Gpn1 Selenoo Gm3052 Psmd2 Cnbp Psmb3 Tollip Slc25a11 Map1lc3b Gm14388 Rab24 Wdr1 Slc16a1 Lpar1 Mcat Spop

Down-regulated or lower (250):
Scrt1, Srcin1, Atxn1l, BC005537, Acin1, Prrc2b, Rpl6, Dlc1, Tardbp, Neurl4, Carmil3, Slc8a2, Kctd12, Nrxn2, Gramd1b, Luc7l2, Insyn1, Adgrb2, Anp32a, Rere, Ski, Tctn1, Bcl9l, Cplx2, Rpsa,
Zbtb4, Phlpp2, Rpl35a, Rab5c, Megf8, Tab2, Rpl13a, Taf15, Ptpn23, Mllt6, Bicra, Hnrnpa0, Inf2, Syt7, Fnbp1l, Kbtbd11, Trio, Bptf, Camk2g, Grid1, Iqsec2, Dlg4, Pip4k2b, Ddx6, Ip6k2,
Eif5b, Ddn, Rnf150, Stum, Kat6a, Stk24, Zswim8, Rps24, Gatad2b, Rpl27a, Celsr3, Clip2, Zc3h7b, Hexim1, Tcf20, Sptbn4, Tial1, Rpl17, Rpl23, Tiam1, Eya3, Eef1a1, Shank3, Cdkn1b, Glul,
Atxn2l, Rps15, Ago2, Ptms, Epc2, Enah, Ankrd52, Marf1, Chd8, Tmem259, Bcl9, Syncrip, Baz2a, Cacng8, Socs7, Celf5, Pde7b, Ddx23, Tnik, Phactr3, Chmp4b, Ehmt2, Slc32a1, Cbarp, Cacna2d2,
Snrnp70, Ubqln2, Cacna1b, Bsn, Luc7l3, Zrsr2-ps1, Zfhx2, Erf, Stox2, Fam120a, Lmtk3, Kmt2a, Akt3, Rps15a, Dusp11, Tbc1d16, Dynll2, Rpl26, Eef1a2, Map1a, Rpl31, Map4k4, Trim41, Lrrc4b, Atxn1,
Pdzd4, Mvb12b, Syngap1, Slc6a8, Tmem178b, Pkp4, Hmbox1, Gtpbp2, Thy1, Tnrc6a, Srsf6, Dcaf6, Cacng7, Jakmip3, Srrm2, Slc6a17, Hnrnpul2, Scn2b, Tnk2, Nlk, Rps7-ps3, Ank3, Spock2, Rpl7a, Pnma8c,
Rpl23a, Doc2b, Dhx9, Pcdh1, Zfp462, Setd7, Abl2, Ppp1r9b, Cenpb, Rtf1, Abhd2, Chd3, Tnrc6c, Fam98b, Med13, BC037034, Pbx2, Fus, Selenot, Mbd6, Shisa7, Ahdc1, Armcx4, Zcchc14, Pam,
Adgrb1, Dnal1, Wnk1, Rps10, Gm10275, Brsk1, Rpl21, Kpna6, Nkain2, Hnrnpa1, Tspoap1, Srgap3, Ddx17, Setd5, Rbfox2, Setd1b, Baz1b, Dot1l, Agap2, Gm7206, Fbrs, Jade2, U2af2, Enc1, Ncor2,
Kif1c, Atp2b3, Taf4, Ago1, Cic, Pafah1b1, Bcl2l2, Cadm3, Usf2, Zkscan2, Trank1, Sh3pxd2a, Zfp598, Srrt, Dact2, Arhgef12, Foxk1, Nuak1, Eef1g, Sfswap, Pum2, Huwe1, Nlgn2, Ubp1, Rpl28,
Cdc42bpb, Acvr1b, Pcnx1, Zfp609, Zfc3h1, Speg, Tmem87a, Pcdh10, Elavl3, Gm7536, Phyhip, Chd5, Ddx5, Fam219a, Tpt1, Pcbp2, Prrc2a, Bahcc1, Rps20, Fbxl19, Setd1a, 5730409E04Rik, Eef2, Ppp6r2, Sash1
